K562 PCI-34051 1ΜM 24H
Homo sapiens, Enrichr library Sciplex Drug Perturbation Signatures 2025

Set type: genes differentially expressed after treatment with a drug or compound
Resource: https://jaspar.elixir.no/

Up-regulated or higher (500):
CASK, MBNL1, USP47, APP, TLK2, SKP1, BABAM2, ACACA, DMD, ARAP1, LEPROT, RASA2, WWC2, TRPS1, PNPT1, E2F3, POT1, NF1, RYBP, SCAMP3, PCSK6, TAF15, STAU1, GREB1, FUT8,
ASCC3, IGF2BP3, SLC6A4, NSMCE2, ERBIN, SND1, OLA1, PRPF38B, EIF4E, TOP6BL, DGLUCY, USP48, DCAF5, GIT2, THRAP3, KRT18, ST8SIA6, METTL16, STT3B, MROH1, FLOT2, USP32, LATS1, LARP4B, AGO3,
RLF, DNAH8, SPAST, KCNMB3, PHLPP1, CORO1C, LIN52, TMEM87B, POLR1B, UTRN, CDYL, ANP32A, BRI3BP, FBH1, HS3ST3A1, N4BP2L2, TFDP2, AFTPH, NELFA, CEP170, BPTF, CEP85L, PPP3CC, KDM6A, DIP2B,
SUPT6H, NBEAL1, MACROD1, ATP1B3, ST13, CPNE8, TMX1, SLC38A6, FBL, XPO7, VPS29, PRPF40B, NCOA2, PPP2R2A, GPC5, ADNP, NUMB, COPE, EPB41, THUMPD2, MRPL42, DNMT3B, TAOK3, SQSTM1, SNRPD2,
RBM15, USP3, FKBP15, BCR, SLC2A13, REV1, IARS1, SMAD3, ADGRB3, C2CD3, AIG1, RBM20, PRIM2, SNX9, DPP8, AMBRA1, PDLIM5, TAB2, CDK19, GABBR1, SLC22A23, AP2A2, EXOC6, SPDYA, ACTN1,
HERC4, CAP1, SMYD3, IGF1R, ZNF124, PIP5K1C, EMC3, MAML2, FSCN1, BLVRB, STIL, DCP1A, PACSIN2, MACROH2A1, ELF2, ERC1, LIMK1, NACC2, KIF2A, CPEB1, SRSF11, MAPK8, ZC3H7A, TCF12, DHX9,
MORC3, FOXP1, DENND5A, MAP4, SLC44A5, TRAFD1, ATG5, PRKAR1B, EIF3D, SORT1, XPO5, CCAR1, MOB1B, MRTFA, MAST2, TUBB6, DIAPH3, ERP44, DYRK1A, LONP2, UGGT1, MIPOL1, MPZ, UBE2E3, LYN,
CDC27, CAPZB, SS18, OGG1, HDAC8, SLC2A3, TTC3, ALDH1A2, SAMSN1, KIF13A, ACTR6, DCAF6, ATXN10, INVS, KSR1, NFXL1, MYCBP2, TAPT1, SEC24B, AFF1, TANK, EPS15, XRN1, RNF2, RAP1A,
ATP6V0A1, GFPT1, RNGTT, APTX, BLTP3B, IMMP2L, UNK, DENND5B, UBAP2, UQCC1, MGA, XPR1, SEC24A, SIPA1L3, DTL, NR6A1, MAPK6, STK40, CDC42BPB, KIAA1958, PARD3, ZYG11A, CCT8, MED27, YTHDF2,
AHI1, NCAM2, USP4, KRT19, HS2ST1, TXNRD1, STK26, HMBOX1, AIRIM, FN1, GEN1, MTREX, FNDC3B, TRIT1, ELAVL1, SUMF1, TMED10, FGF13, LRRC47, RSRC1, RBL1, MATR3, ACD, NFIA, MYO18A,
MLLT10, NUP188, KIFAP3, DOCK8, POLG2, RHEB, METAP1D, FARSB, RB1CC1, IP6K1, FAM193B, PTCD2, FAM13A, PSMD14, CCDC138, UBE2H, AFDN, USP34, CHST11, NBAS, LYPLA1, RBFOX2, AK1, PRAME, LIMD1,
CLOCK, RPS6KC1, ZC3HAV1, VPS45, CPEB4, AP1S2, NCOA1, SPAG9, MTCH2, NUDCD1, IDE, SCN9A, CRADD, PCMT1, GMPS, KANSL1, KCNQ5, GDNF, NEDD4L, NR3C1, ETV1, UBE3C, RALGAPB, PACS1, SLCO2B1,
PLEKHM3, MYO18B, UBE2T, EPS15L1, NALF1, APLP2, EIF4G3, RAPGEF2, ZFPM2, KIAA0232, NCOR1, AGAP1, PTGES2, PKM, TFPI, TLK1, PIBF1, RNF213, SNX25, RNF138, MSI2, DENND4A, RPAP3, ABL1, ASCC1,
ESYT2, NUP88, CD2AP, UGGT2, CEP128, NAMPT, DYM, CAMTA1, NCOA6, NIPBL, TMEM165, HSPA4, UBE2O, GNGT1, RRP12, CMSS1, OSBPL8, YIPF4, LRP10, PAXIP1, SNX29, TBCE, GMEB1, ATF7IP, XXYLT1,
BMPR2, GSTCD, DGKI, RNF216, CYB5B, PTPN7, TOP2B, GAB2, BAG3, ANTXR2, STEAP1B, LCOR, PIP5K1A, PDSS2, CDC42BPA, CHCHD2, ZCCHC7, ECI1, ALDH1A1, GNB1, ABCC1, EIF3E, BRD4, ETFA, NNT,
IFT56, TBC1D5, CAMK2G, RHOQ, NUP153, RPL5, DNAJC1, ZFAND3, UBR3, RAB6A, SUMO2, ELP4, RICTOR, SERPINE1, TYW1B, NRF1, PARPBP, VPS41, IKBKB, PHF21A, KIF13B, PLD3, MYL12A, TSC2, GTF2I,
IPO9, PTK2, PREX1, SLC7A1, RHOBTB1, HEATR5B, PUS7, TMEM120B, BRIP1, ESRRB, AGO2, DFFA, SETD5, TTC28, LRBA, CNTN5, EP400, PCNT, ARHGEF12, BID, ZNF407, DIDO1, RDH11, PTPN1, GSE1,
MBTD1, CNST, TBX18, PICALM, TMEM135, IL1R1, MOB3A, ELMOD3, ARID2, NUP43, HADHB, CUX1, GCLC, ZFAND6, NUMA1, RPRD2, STAT3, YIF1B, TCAIM, TUT4, IMMT, NUDC, PRKDC, NQO2, ARHGAP24,
ICMT, CSTPP1, ELP2, MINK1, ANK3, ATAD2, ANO10, SIPA1L1, DNAJC8, SLC30A9, FYCO1, MAP3K14, GATAD1, PPFIA1, FNBP4, DENND1A, NAP1L4, PEAK1, SORCS1, TESK2, PPP1R12C, PDE3B, TMX4, GTSF1, NR2C2,
IPPK, NEMF, MED15, INO80D, KDM2A, NSD3, ARRB1, TRA2A, CELF1, GFRA1, MCU, GNPDA1, PCED1B, PRKRIP1, CNKSR3, PRKAA1, RAB8B, PCDHB16, LMLN, CYRIB, XPO6, TCOF1, PSMA1, PLEKHA5, SERP1

Down-regulated or lower (500):
ASPM, MCM10, SETDB2, MIB1, PTH2R, TRAPPC8, ZNF638, RIPOR3, ARID4B, ACSL3, VCL, LNPEP, SHPRH, RARS2, SCARB1, HDGF, CENPE, GATA1, HDLBP, HSP90AA1, RALY, ANP32B, ZNF440, ZMYND8, RPS18,
RBBP5, PDIA6, CAB39, ATP5F1B, SMPD4, SERF2, CSPP1, CHCHD3, CR1L, FTH1, GDI2, SIK3, OS9, RARS1, CYTH1, VPS13D, ZDHHC14, TTF2, DEK, LBR, EIF3I, VIM, PPP1R12A, GAPDH, FGGY,
AP3D1, RELN, HOOK3, RACK1, AHCYL1, NLRP1, SCAI, RNF4, LMBR1, SLC3A2, MAZ, LSG1, CBFA2T3, BCAS3, FTL, ATP5F1C, MUSK, ELOF1, MVD, GMPR, TPM3, ADARB1, PIK3C2A, GYPE, TRAF3,
TXNIP, GPR158, USP25, IPO7, TMEM116, TPR, CALU, MICAL2, BRCA1, ENSA, NUP98, SLF2, HIC2, PSME4, RPL7A, GART, LMAN1, CREG1, ENKUR, COLGALT2, HSPG2, REEP3, ST6GAL1, SEPTIN9, HEATR1,
UBE3D, CALN1, LARS1, EPC2, PANK3, ITGB3BP, FKBP14, RPS3, CCDC12, COPA, RTN4, XKR3, METAP1, RPS16, ADGRE5, PDIA4, AXIN1, HSPA9, CHD7, TAF1, RPL19, SOS2, ZNF655, ABHD3, SMARCC1,
FBXW2, TANC2, P4HB, LOC112694756, TENT2, PRKAR2B, HNRNPA1, WASF2, KIF4A, OGA, COTL1, KCTD20, LPIN1, PTP4A2, SPPL2A, EML4, TIMP1, ZNF292, HNRNPC, PIK3CB, USP7, ITPRIP, HELZ, CCM2, TOP2A,
IQGAP1, CDC42SE2, RBM33, PSPC1, RHBDD2, HSP90B1, RHOA, BBX, CSDE1, RPL15, HNRNPR, LUZP1, FAR1, CATSPERB, FBXL13, ELOVL6, COASY, RPS19, CANX, ARHGAP21, UBR5, WASL, BSG, ZNF398, CENPC,
MYADM, CCDC57, MED13L, USP15, GRB10, CD81, LRP12, SEMA4B, MYH10, COMT, ZC3H8, MCAM, RPL29, VASP, IGF2BP1, HSP90AB1, TTC21B, ENO1, ITSN2, PIAS2, ATAD3A, RPL18, USP8, WT1, SRRM2,
MSMO1, SLC12A2, CCNI, KNTC1, CCND3, TNPO1, PPIL2, COA1, SFSWAP, PPIG, FAF1, MRPS27, MORF4L2, ERI1, RTN3, PITRM1, UBA6, RPS20, MAP1B, TGOLN2, ZBTB11, YME1L1, HERC2, MAST4, BIRC6,
STXBP5, TMC6, TMEM230, NUP205, GPATCH8, BCAP31, SMARCA4, NOL10, CALR, TMEM209, ACTG1, RPS8, SLC9A8, SCAND3, TRIM27, DSG2, KDM5A, PSMD5, ADGRV1, MZT2B, ITGB1, GPBP1L1, TPT1, WWOX, ASH2L,
NVL, CHD9, IREB2, OGT, BRWD1, HOXB3, MYO9B, NCOA4, HYCC2, CUL5, GALNT15, LARP1, IFT25, CNOT4, TTC7B, NFE2L2, CHMP4B, LNPK, KRT8, ATXN2, PTBP2, EIF4G1, TMSB10, CERT1, RPL27,
UBAC1, PABPC1, RANBP1, GOLGA2, PTGES3, LIMS1, NUBP2, RUFY2, HSPD1, KLHL22, ACVR1, CARD8, SACK1A, FDPS, RHOH, EEF2, ACSS2, XRCC4, TMBIM6, IMMP1L, ZEB2, WDR70, RPL37, MDN1, UBR1,
BTBD7, ERI3, MARCHF3, PLCL1, RPLP1, EVI5, RAB11FIP1, DDX46, IARS2, ACLY, NAV1, KHDRBS1, BICRAL, SLC35F2, TFRC, HBG1, CHML, NCALD, SERINC3, JARID2, FBXO42, EPRS1, TRPM7, KMT2C, PSMD8,
RNF217, SFTPA2, WSB1, SCAF4, MACO1, QRSL1, MAPDA, SQLE, SSBP3, DNAJC7, ABCE1, PTPN11, PPP1R9B, HMGCR, FAM168B, HMGXB3, WDPCP, RFC3, TMEM50B, SKAP2, KMT2A, P2RX1, CDR2, UPF3A, ECPAS,
FASTKD1, MPHOSPH9, SLC39A11, ARL15, PRPF40A, CDC14A, CFH, TBC1D22A, ABL2, SOAT1, ANKLE2, TRAK1, RSF1, RPS5, CLASP2, SCAF8, UFD1, KIF20B, HIVEP1, ARHGAP18, UBE4B, RPS6, YWHAG, FRRS1, COX8A,
PUM2, GLUL, SEC14L1, ZBTB20, FAM178B, AQR, RPL8, STIM1, CCDC88A, LYRM4, SLC25A13, FDFT1, ELP6, PRRC2C, CYP20A1, PPP2R5A, TCERG1, NUCKS1, MYH9, NUP214, LRPPRC, TUG1, LTBP1, SLC25A37, CLTCL1,
PHACTR2, PLEKHB2, P4HA1, AHCTF1, RPLP0, BLTP3A, GALNT1, FOXRED1, DNAJC9, LARS2, EGLN1, CDK13, POLA1, PIP5K1B, TOPBP1, HP1BP3, ORC3, HBG2, ITFG2, TRIM24, CSNK1G2, KIF14, UBE2D2, ITCH, RHOT1,
HAUS6, HIRA, PPARD, JMJD1C, ZNF562, NFATC2IP, PDSS1, TAPBP, SLC6A8, FLNA, EIF3M, RHOBTB3, PDIA3, RHD, POTEF, MEIS2, CEP152, USP24, HIP1, MECP2, INO80, RABGAP1L, SH3D19, ATG10, SOS1,
EXOC4, HNRNPU, MEIOB, RPN2, CHD4, SGMS1, TRIR, MACF1, ZBTB38, ARHGAP15, FERMT3, USP45, USP9X, GLG1, ANAPC5, KMT5B, HSPA5, RSL24D1, PAFAH1B1, COXFA4, SRSF10, H2BC8, FTO, CPED1, PITX1,
ZMYM4, ST3GAL2, RPL30, SLC9A1, GON4L, UIMC1, DNAH14, LTBP4, MINDY2, CLIP1, FANCC, PROS1, SLC20A2, TOX4, DOT1L, SETD2, ASAP1, SRBD1, RPS2, PPM1F, TMEM41B, AOPEP, CBFA2T2, SMCHD1, GABRG3
